# Almonertinib (mesylate)_NCI-H2030

Organism: Homo sapiens
Source: Harmonizome dataset Tahoe Therapeutics Tahoe 100M Perturbation Atlas
Set type: drug perturbation
Association: gene-drug perturbation associations by differential expression of gene following drug perturbation
Measurement: gene expression by RNA-seq

Almonertinib (mesylate) perturbation in NCI-H2030 cell line (Tahoe Therapeutics)

Increased expression (100):
ERO1A VIM LDHA FTH1 PABPC1 MT2A HNRNPA2B1 DYNC1H1 MCL1 SPTBN1 UBASH3B IGF2 CMIP HNRNPA1 IGFBP3 RPS4Y1 PITPNC1 CALR ANKRD11 FAM168A P4HB MACF1 RPL23 SCD VMP1
NUP58 PYGL SLC25A37 KLF6 PTK2 EEF1A1 EEF1G MYH9 ACTN1 TPD52 ZNF292 LPP MYL6 YWHAE RERE NAMPT EEF2 AKAP13 HMGA1 FDPS FLNA SLC38A2 MKLN1 SYNCRIP GPRC5A
THSD4 PPP1R15A SOD2 BHLHE40 CHN1 ASPH APP ERRFI1 PPP3CA CSDE1 AHNAK DOCK4 CALU USP3 FLNB ITGB5 GANAB HNRNPU S100A10 PFKP HNRNPH1 THBS1 RPS7 SLC2A3 CFDP1
HMGCS1 PDE8A TPM4 PTTG1IP NCEH1 MKI67 HLA-B SPAG5 TPT1 ECT2 YME1L1 EIF4A3 TM4SF1 FGD6 IST1 WDR43 TOP2A FKBP10 ANKRD28 TPM3 UBAP2L CXCL8 SEMA4B SHANK2 TFG

Decreased expression (100):
FTL, ROBO2, PM20D1, TMSB10, RPS2, RPLP1, GAPDH, PDE4D, EIF1, RPL19, ARIH1, NPM1, FGB, NR4A2, RPS6, LANCL1, TFPI2, HSPA5, ZSWIM6, GLS2, NIPBL, JMJD1C, HNRNPC, RPL4, ARID1B,
EIF5B, ZBTB20, RAB7A, RPS5, TSC22D2, TXNRD1, RPL12, CSNK1A1, MARK3, FOSB, VPS13B, RPS12, NFAT5, GNAS, CHD1, PTMA, MATR3, POTEF, TAF1D, GOLGB1, PTP4A1, DST, USP34, FBXO11, BICC1,
BRD2, HBP1, TTC3, UBB, ATAD2B, GLG1, CDK6, ATF4, KANSL1L, HSP90B1, IMMP2L, RPS25, TKT, NFE2L2, NEDD4L, RBMS3, GPHN, ATP5F1B, ARPP19, UBXN4, HDLBP, SRRM1, PPDPF, TAX1BP1, RAB10,
RPS19, MAPK8, SENP6, CHD9, ROCK2, LOC102724023, STAG2, MORF4L2, NCOA2, CCT3, CPEB4, ASTN2, HIVEP2, FBXL20, RDX, PHF3, FGG, MTDH, RPLP0, ITCH, EIF3J, NRIP1, SPIDR, HSP90AB1, TOP1
